# CPC017 A549 6H-fluticasone propionate-10.0

Organism: Homo sapiens
Source: Enrichr library LINCS L1000 Chem Pert
Set type: genes differentially expressed after treatment with a drug or compound
Resource: https://clue.io/

Up-regulated or higher (89):
PWP1, CCDC144A, C1orf35, IGKC, PLS1, CCNB2, ADRA2A, COPS7B, FRZB, BCL6, KDM4A, CCKBR, DMWD, NSUN5, IGHM, IDH3B, RNF34, NR4A3, IFT74, NPHP4, GYPA, ACAA2, ADH5, LIMCH1, ADRA1A,
CCHCR1, PLXNB2, GCLC, TRIM13, PRR14, CYP1A2, ASB4, ZNF451, PTMA, CCDC30, ARFIP1, ITPR1, THRA, HS3ST3A1, CYP51A1, CASP6, APOBEC3B, UBQLN2, HUNK, LGI1, AHCYL2, CAPN1, CYTH1, ADRA2B, P2RY2,
ERG28, BMP10, ZZEF1, ADAP1, CUL4B, OR10J1, DLEC1, KATNA1, ETF1, BUB1, NOX4, PSG3, ATP6V0A1, HUS1, BTF3P11, GATA2, SORBS3, BACH1, EPS15, IDH3A, DBI, HCCS, CFAP68, BTBD2, PAGR1,
APOBEC3A, COPZ1, ARID4B, PRDM2, HAUS5, HBB, INVS, GABRA6, APBA1, CTSE, IL16, LAP3, TBC1D1, UBR7

Down-regulated or lower (69):
- ABCC3 (ATP binding cassette subfamily C member 3)
- ACO2 (aconitase 2)
- ADAMTS2 (ADAM metallopeptidase with thrombospondin type 1 motif 2)
- AGPAT1 (1-acylglycerol-3-phosphate O-acyltransferase 1)
- AKT1 (AKT serine/threonine kinase 1)
- AP3S2 (adaptor related protein complex 3 subunit sigma 2)
- APOA1 (apolipoprotein A1)
- APOOL (apolipoprotein O like)
- ARHGAP35 (Rho GTPase activating protein 35)
- ARL6IP4 (ARF like GTPase 6 interacting protein 4)
- ARTN (artemin)
- ASAP3 (ArfGAP with SH3 domain, ankyrin repeat and PH domain 3)
- ATP2C1 (ATPase secretory pathway Ca2+ transporting 1)
- BCR (BCR activator of RhoGEF and GTPase)
- BHLHE40 (basic helix-loop-helix family member e40)
- BID (BH3 interacting domain death agonist)
- BLVRB (biliverdin reductase B)
- BNC2 (basonuclin zinc finger protein 2)
- BTBD3 (BTB domain containing 3)
- C6orf62 (chromosome 6 open reading frame 62)
- CARMIL1 (capping protein regulator and myosin 1 linker 1)
- CASKIN2 (CASK interacting protein 2)
- CCDC81 (coiled-coil domain containing 81)
- CD81 (CD81 molecule)
- CD86 (CD86 molecule)
- CD8B (CD8 subunit beta)
- CDHR1 (cadherin related family member 1)
- CDK13 (cyclin dependent kinase 13)
- CDKN1C (cyclin dependent kinase inhibitor 1C)
- CDKN2D (cyclin dependent kinase inhibitor 2D)
- CEP135 (centrosomal protein 135)
- CHD3 (chromodomain helicase DNA binding protein 3)
- CIB2 (calcium and integrin binding family member 2)
- CLDN7 (claudin 7)
- CLN3 (CLN3 lysosomal/endosomal transmembrane protein, battenin)
- CPNE6 (copine 6)
- CTRB2 (chymotrypsinogen B2)
- DEPDC5 (DEP domain containing 5, GATOR1 subcomplex subunit)
- DKK3 (dickkopf Wnt signaling pathway inhibitor 3)
- DNAH17 (dynein axonemal heavy chain 17)
- DNAJC4 (DnaJ heat shock protein family (Hsp40) member C4)
- DNAL4 (dynein axonemal light chain 4)
- EP300 (EP300 lysine acetyltransferase)
- ERGIC3 (ERGIC and golgi 3)
- ERLIN1 (ER lipid raft associated 1)
- EVA1B (eva-1 homolog B)
- FDFT1 (farnesyl-diphosphate farnesyltransferase 1)
- GABRA4 (gamma-aminobutyric acid type A receptor subunit alpha4)
- GFI1B (growth factor independent 1B transcriptional repressor)
- GOLGA2 (golgin A2)
- GP9 (glycoprotein IX platelet)
- HEG1 (heart development protein with EGF like domains 1)
- LHCGR (luteinizing hormone/choriogonadotropin receptor)
- MAP2K4 (mitogen-activated protein kinase kinase 4)
- MIF (macrophage migration inhibitory factor)
- NALF2 (NALCN channel auxiliary factor 2)
- NMT1 (N-myristoyltransferase 1)
- NPC1 (NPC intracellular cholesterol transporter 1)
- NPR2 (natriuretic peptide receptor 2)
- PROS1 (protein S)
- PTGDR2 (prostaglandin D2 receptor 2)
- PTK2B (protein tyrosine kinase 2 beta)
- RAC2 (Rac family small GTPase 2)
- RFX5 (regulatory factor X5)
- RNH1 (ribonuclease/angiogenin inhibitor 1)
- SH3BP5 (SH3 domain binding protein 5)
- SMC1A (structural maintenance of chromosomes 1A)
- SYK (spleen associated tyrosine kinase)
- XBP1 (X-box binding protein 1)
